DT-061_SW 1088
Homo sapiens, Harmonizome dataset Tahoe Therapeutics Tahoe 100M Perturbation Atlas

DT-061 perturbation in SW 1088 cell line (Tahoe Therapeutics)

Set type: drug perturbation
Association: gene-drug perturbation associations by differential expression of gene following drug perturbation
Measurement: gene expression by RNA-seq

Increased expression (100):
ERRFI1, NRXN3, HSP90B1, FTH1, GAPDH, SEC24D, ZSWIM6, RABGEF1, ELL2, AKAP12, UBC, AKAP9, B2M, GOLGB1, FNIP1, FAM13A, P4HA1, ESYT2, ZC3HAV1, COPA, ALK, HMGA2, UBR5, RAB1A, IQGAP1,
FNDC3B, ITGA2, ANXA5, COL6A3, SEC31A, MMAB, ATXN1, USP34, COPB1, SEC24A, COG6, KCNMA1, PDIA6, NR3C1, KYNU, PIBF1, SERPINE2, HNRNPC, ZBTB20, TMEM165, ARIH1, GNB1, PALM2AKAP2, ETS1, HYCC1,
PDIA4, AHNAK, HIPK2, PLOD2, ITPR1, DSCAM, RNF24, ECE1, SUCO, TTC3, CLIP2, STC1, LAMC1, IL6ST, SHB, YEATS2, LIMS1, GFPT1, IGFBP7, SSR1, VMP1, RSAD2, TPM3, UBA6, PDXDC1,
AFF4, CADM1, NECTIN3, HIVEP2, OGT, ZMIZ1, PTK2, WASF2, PPP1R15A, CDK6, COG5, ENO1, RND3, SMAD3, PTPN14, TENT2, EFNA5, DPYSL2, NHS, ZNF395, HDLBP, GLG1, MYO9A, CD44, ITCH

Decreased expression (100):
- IGFBP3 (insulin like growth factor binding protein 3)
- FN1 (fibronectin 1)
- F3 (coagulation factor III, tissue factor)
- TMSB10 (thymosin beta 10)
- CXCL8 (C-X-C motif chemokine ligand 8)
- MT1X (metallothionein 1X)
- MT2A (metallothionein 2A)
- PTMA (prothymosin alpha)
- HLA-C (major histocompatibility complex, class I, C)
- COL1A1 (collagen type I alpha 1 chain)
- SPARC (secreted protein acidic and cysteine rich)
- VIM (vimentin)
- COL1A2 (collagen type I alpha 2 chain)
- POTEF (POTE ankyrin domain family member F)
- WSB1 (WD repeat and SOCS box containing 1)
- ZMYND8 (zinc finger MYND-type containing 8)
- PABPC1 (poly(A) binding protein cytoplasmic 1)
- RPS24 (ribosomal protein S24)
- PDE4D (phosphodiesterase 4D)
- ZFAND3 (zinc finger AN1-type containing 3)
- LOX (lysyl oxidase)
- S100A9 (S100 calcium binding protein A9)
- RPL35A (ribosomal protein L35a)
- COL7A1 (collagen type VII alpha 1 chain)
- CALD1 (caldesmon 1)
- MACF1 (microtubule actin crosslinking factor 1)
- RPS19 (ribosomal protein S19)
- HLA-B (major histocompatibility complex, class I, B)
- PSD3 (pleckstrin and Sec7 domain containing 3)
- ACTG1 (actin gamma 1)
- FAM20C (FAM20C golgi associated secretory pathway kinase)
- GARS1 (glycyl-tRNA synthetase 1)
- RRBP1 (ribosome binding protein 1)
- RPL37A (ribosomal protein L37a)
- BRAF (B-Raf proto-oncogene, serine/threonine kinase)
- RPS23 (ribosomal protein S23)
- DST (dystonin)
- NAV2 (neuron navigator 2)
- CMIP (c-Maf inducing protein)
- NUCKS1 (nuclear casein kinase and cyclin dependent kinase substrate 1)
- SLC38A1 (solute carrier family 38 member 1)
- BASP1 (brain abundant membrane attached signal protein 1)
- TNNC1 (troponin C1, slow skeletal and cardiac type)
- RPL26 (ribosomal protein L26)
- HNRNPH1 (heterogeneous nuclear ribonucleoprotein H1)
- PGK1 (phosphoglycerate kinase 1)
- RPS5 (ribosomal protein S5)
- COL5A2 (collagen type V alpha 2 chain)
- THOC2 (THO complex subunit 2)
- GNAS (GNAS complex locus)
- PDE10A (phosphodiesterase 10A)
- FMNL2 (formin like 2)
- GSE1 (Gse1 coiled-coil protein)
- NALF1 (NALCN channel auxiliary factor 1)
- RPL12 (ribosomal protein L12)
- FTL (ferritin light chain)
- LRRFIP2 (LRR binding FLII interacting protein 2)
- FYN (FYN proto-oncogene, Src family tyrosine kinase)
- COL6A2 (collagen type VI alpha 2 chain)
- MMP14 (matrix metallopeptidase 14)
- RPS6 (ribosomal protein S6)
- DCAF7 (DDB1 and CUL4 associated factor 7)
- COXFA4 (cytochrome c oxidase associated subunit FA4)
- PTN (pleiotrophin)
- TNS3 (tensin 3)
- RBMS1 (RNA binding motif single stranded interacting protein 1)
- PFN1 (profilin 1)
- DIAPH3 (diaphanous related formin 3)
- ENAH (ENAH actin regulator)
- CAPZA1 (capping actin protein of muscle Z-line subunit alpha 1)
- KDM2A (lysine demethylase 2A)
- COL6A1 (collagen type VI alpha 1 chain)
- RPS11 (ribosomal protein S11)
- STK17A (serine/threonine kinase 17a)
- CYP1B1 (cytochrome P450 family 1 subfamily B member 1)
- FBN1 (fibrillin 1)
- TUBB (tubulin beta class I)
- RPS10 (ribosomal protein S10)
- NPEPPS (aminopeptidase puromycin sensitive)
- MAP1LC3B (microtubule associated protein 1 light chain 3 beta)
- GANAB (glucosidase II alpha subunit)
- KHDRBS1 (KH RNA binding domain containing, signal transduction associated 1)
- ARHGAP24 (Rho GTPase activating protein 24)
- KCNE4 (potassium voltage-gated channel subfamily E regulatory subunit 4)
- RPLP1 (ribosomal protein lateral stalk subunit P1)
- SRPK2 (SRSF protein kinase 2)
- NIPBL (NIPBL cohesin loading factor)
- VPS72 (vacuolar protein sorting 72 homolog)
- HNRNPK (heterogeneous nuclear ribonucleoprotein K)
- RNF213 (ring finger protein 213)
- CLINT1 (clathrin interactor 1)
- ITGA5 (integrin subunit alpha 5)
- DDX60L (DExD/H-box 60 like)
- ATP11B (ATPase phospholipid transporting 11B (putative))
- TBC1D9B (TBC1 domain family member 9B)
- ACBD6 (acyl-CoA binding domain containing 6)
- NAMPT (nicotinamide phosphoribosyltransferase)
- GPC6 (glypican 6)
- UQCRB (ubiquinol-cytochrome c reductase binding protein)
- RPS29 (ribosomal protein S29)
